Organism: Homo sapiens
Source: Enrichr library LINCS L1000 Chem Pert
Set type: genes differentially expressed after treatment with a drug or compound
Resource: https://clue.io/

Up-regulated or higher (71):
ABHD4, AKR1C1, ANXA4, ARID5B, ATF3, BLNK, BLVRB, C7, CBR3, CD300A, CD99, CDKN1B, CHI3L1, CLEC2B, CTH, CXCR4, CYP1B1, DAB2, DAPK1, DDIT3, DEPP1, DHRS3, DKK3, EFEMP1, EPHB2,
FOLR1, GADD45B, GLUL, GPATCH8, GPX3, ID3, IFI44L, IFI6, IFIT1, IRAG2, JUP, LPL, MAOA, MAOB, MEIS1, MEIS2, MGP, MMP7, MOXD1, MTSS1, NFIL3, NFKBIA, NPR3, NR2F2, NUPR1,
ORAI3, OSBPL9, OXTR, PAPSS2, PAX6, PDGFC, PDZD2, PFKM, PIR, PKIG, PNRC1, QPRT, RARRES1, RBP1, RGS1, SFTPA2, STOM, TLE1, TNFSF10, TSC22D3, VWF

Down-regulated or lower (111):
ABL1, ADAMTS1, ADO, AREG, ARL4C, B4GALT5, BAZ1A, BID, CCL20, CCND1, CCNE2, CDC25A, CDCA4, CEBPB, CEMIP2, CHD7, COL6A1, COL6A2, CST7, CXCL1, CXCL3, CXCL5, CXCL8, DDX21, DEGS1,
DSP, DUSP4, DUSP5, DUSP6, DUSP7, EGR3, EHD1, EIF5A, ENC1, EREG, ESR1, FABP4, FASTKD5, FOSL1, G0S2, GRPEL1, HAS2, HBEGF, HMGA2, ICAM1, IER3, IL1B, IL1RN, IL6, INHBA,
JAG1, JMJD6, JUN, KCTD12, KDM6B, KLHL9, KRT5, KRT6B, LDLR, LIF, LOC283683, MAFF, MAK16, MALL, MAP2K3, MAT2A, MCL1, MGAT2, MICAL2, MYC, NOP16, PDGFA, PFKFB3, PHLDA1, PHLDA2,
PI3, PLAU, PLAUR, PLS1, PNP, POPDC3, PPIF, PPRC1, PRKCD, PTGS2, RRS1, S100A12, SATB2, SDC4, SERPINB2, SLC20A1, SLC25A32, SMURF2, SPRR1A, SPRR3, SPRY2, SPRY4, STC1, STX1A, TGFA,
THBD, THBS1, TLR4, TNFRSF12A, TOP1, TSLIG3A, UAP1, UGDH, VCAN, XIST, YTHDF1

Gene set: LJP006 HME1 3H-WZ-4-145-10
